Chlorpromazine-73 mg/kg in Water-Rat-Liver-5d
Rattus norvegicus, Enrichr library DrugMatrix

Set type: genes differentially expressed in rat or human cells and tissues after a compound
Resource: https://ntp.niehs.nih.gov/drugmatrix/

Up-regulated or higher (274):
Abat, Abtb2, Acadm, Acox1, Acox2, Acsm2, Acy1, Adam15, Adh1c, Adra1b, Afg3l2, Akr7a3, Alad, Amacr, Anapc2, Ap2m1, Apcs, Apoa2, Arhgap8, Asic3, Atp5f1d, Atp5mc3, Atp5po, Atp6v1c1, Banf1,
Bcas2, Bola1, Bri3, C13h1orf115, C18h18orf32, C9, Ca3, Capn15, Capn9, Cbr4, Ccng1, Cd14, Cd63, Cdc45, Cdh1, Ces1e, CES5, Chrna1, Chst10, Cnppd1, Cops4, Cops9, Cox19, Cox7b, Cpb2,
Cpt1a, Cth, Ctsl, Cxcl1, Cyp1a1, Cyp1a2, Cyp1b1, Cyp2c6, Cyp2e1, Cyp3a23-3a1, Cyp51, Dapk1, Dcxr, Decr1, Degs1, Dnpep, Dpys, Dusp2, Echs1, Eef1b2, Eif4ebp1, Eif5, Emc3, Emc6, Ephx1,
Ephx2, Erp29, Faap24, Fbxw5, Fh, Fmc1, Fmo1, Fmo5, Fth1, Gatad2b, Gdf15, Ghdc, Gmppa, Gnmt, Gorasp1, Gpha2, Grhpr, Grik5, Grpel1, Gsta2, Gsta3, Gstt3, Gys2, Hadh, Hcfc1r1,
Hexa, Hp, Hpn, Hprt1, Hsd17b2, Hspa8, Iah1, Ibsp, Igfbp2, Inmt, Itih3, Itih4, Itm2c, Jade1, Katnbl1, Kcna2, Klc4, Klkb1, Kmt2b, Lage3, Lamp1, Lamtor1, Lamtor2, Leng9, Lias,
LOC679725, Lrp1, Manba, Mat1a, Mbl1, Mcee, Mgat3, Mgst1, Mpc1, Mrpl16, Mrpl17, Mrps31, Mrps5, Msrb1, Mtarc2, Nap1l4, Ndufb5, Nedd8, Nipsnap1, Nit1, Nme1, Nptxr, Nr0b2, Nupr1, Orm1,
Ostf1, P2rx2, Pabir1, Papss1, Pbld1, Pccb, Pcsk6, Pcsk7, Pcyt1a, Perp, Pgam1, Pgap6, Phpt1, Pigr, Pkd2, Plau, Pld2, Plg, Plpp3, Pold4, Polr2i, Pon1, Ppm1f, Ppp1ca, Ppp4r3a,
Prkd3, Prodh1, Prodh2, Prpsap2, Psmb10, Psmb3, Psmb7, Psmd13, Psmd4, Psmd6, Psme3ip1, Ptgr1, Ptpn7, Rab17, Rai14, Rarres2, Rbis, RGD1561181, Rheb, Rhog, Rmnd5a, Rnf5, Rpl18, Rps11, Rps15,
Rps3a, Rps6, Rraga, Rrp7a, S100b, Samm50, Sars1, Sccpdh, Scn4a, Scp2, Sdc2, Sds, Selenbp1, Selenop, Serp1, Serpina10, Serpina11, Serpina3n, Serping1, Serpini2, Sf3b2, Sh2b1, Shmt2, Slc14a2, Slc17a5,
Slc22a7, Slc2a2, Slc37a4, Slc38a3, Slc7a12, Slk, Smad5, Smim14, Smpd1, Sms, Spon2, Srsf5, Sstr2, St3gal6, Stat2, SULT1C1, Tacr1, Tbca, Thnsl2, Timm23, Tln2, Tmem126a, Tmem141, Tmem14c, Tmem176a,
Tmem205, Tmem256, Tmt1a, Tnf, Tnfrsf11b, Tnfsf12, Tpsb2, Trap1, Tst, Ube2z, Ugdh, Unc50, Upb1, Use1, Usp2, Uxt, Vdac2, Vps33b, Vps51, Wbp2, Wdr83os, Wfdc2, Ypel3, Ywhag

Down-regulated or lower (326):
Ces1c, Hadhb, Spp2, Lamp2, Sult1e1, Dpp4, Trappc5, Kank1, Mst1, Aox1, Gc, Hrg, Sc5d, Mvk, Mrpl15, Reep6, Sigmar1, Herpud1, Comt, Tagln2, Tent2, Pfdn5, Psme1, Hacl1, Glod5,
Akr1c14, C1qa, Gfm1, Mrpl41, Diaph1, Haao, Dnajc15, Rps17, Rpl6, Cpn1, Wbp1l, Clpx, Urah, Dars1, Cycs, Osgin1, Nomo1, Slc22a1, Amfr, Nt5e, Uqcrh, Cyp7a1, Calm2, Psmb4, Plbd2,
G6pc1, Cyp4f6, Rps19, Nudt4, Nnt, Tm4sf4, Wsb2, Nme2, Lgals8, Auh, Pmpca, C17h6orf62-ps1, HSD3B, Cfi, Aldh3a2, Shfl, Ppa1, Slco1a1, Gckr, Dpyd, Rpsa, F10, Nsdhl, Nudt7, Gbe1,
Ankrd13c, Bmp1, Tars1, Pacc1, Rpl23, G0s2, Acadvl, Adora3, Gusb, RGD1565157, Rida, Apoe, Rab29, C1qb, Ftcd, Mfn2, Nlgn2, Lipc, Slc25a10, Puf60, Ddc, Esd, Churc1, Tmed9, Abcc6,
Csad, Tpt1, Acaa2, Srd5a1, Fcgrt, Rpl35a, Dstn, Cand1, Ece1, Rps10, Notch2, Txn1, Acly, Dync1i2, Clta, Cisd1, Abcb11, Uso1, Tgoln2, Rpl39, Gjb1, Irf2bpl, Msmo1, Asgr1, Gk,
Hspa5, Guk1, Pdia3, Kdelr2, Prdx1, Chpt1, Babam1, Vtn, Cela1, G3bp2, Prelid1, Ivd, Sec23b, Fasn, Slc25a25, Serpina3m, Rnase4, Stap2, Atp5mc2, Gabarap, Cyp2c22, Hsd17b6, Ppp2r5e, Snw1, Pgrmc1,
Apoa5, Snx5, Cope, Vegfa, Rad23b, Atp2b1, Ccl6, Tsc22d1, Stard10, Eif4g2, Gls2, Rpl10a, Glul, Fabp1, Ninj1, RGD1564906, Stac3, Isca2, Egln1, Pttg1ip, Aadat, Rpl10, Ddx6, Bzw1, Serpina3c,
Ldhal1, Pon2, C4bpb, Cyp3a18, C4bpa, Txnip, Sdf4, Son, Acp2, Ubl3, Cmbl, Vkorc1, Rbp1, Pah, Akr1a1, Pdcd6ip, Rbpms2, Acadl, Insig2, Nr1h4, Slc22a18, Gamt, C3, Msl2, Npc2,
Agt, Furin, Atp5mc1, Pts, Tmed7, Pitpnb, Sec11a, Tcp1, Cd302, Cavin3, LOC120101643, Asgr2, Pklr, Ppp1r3c, Stmn1, Nr1h3, Gda, Pex13, Sdhd, Ldha, Qprt, As3mt, Hao2, Ndufa3, Tprg1l,
Papss2, Dgat2, Timm13, Stmp1, Aadac, Rpl12, Fetub, Mif, Csrp1, Prph, Map4k3, Gclc, Acsl3, Trappc13, Fam162a, Hnrnpk, Ltap1, Serpind1, Cmpk1, Serf2, Rpl32, Eif2s2, Avpr1a, Cdo1, Retsat,
Dus1l, Hspb8, Ube2b, Map2k5, Hnrnpm, Tubb4b, Echdc2, Sec11c, Optn, Slc27a2, Gclm, Crot, Mdh2, Rab6a, Cd74, Alb, Tfrc, Vdac3, Slc25a30, Etf1, Hsbp1, Alcam, Popdc2, Bpnt1, Cxcl12,
Sult1a1, Pgk1, Atp5mf, Etfb, Acsl1, Sumo3, Nfe2l2, Cdv3l1, Tspan12, Eef2, Akr1d1, Pck1, Mrpl27, Rps8, Vps25, Yrdc, Selenow, Aifm1, Macrod1, Gdi2, Dusp3, Slc38a2, Adss2, Apoc1, Stt3b,
Lmbrd1, Tsku, Man2c1, Irak1, Sult2a1, P4hb, Ndufaf8, Pxmp4, Eif2s1, Cp, Sts, Slc6a13, Vmp1, Mrfap1, Tmem97, Dmgdh, Atp6ap2, Ndfip1, Tmpo, Baat, Nrep, Cyp2a2, Azgp1, Xpo7, Mxd4,
Sparc
